Organism: Homo sapiens
Source: Harmonizome dataset Tahoe Therapeutics Tahoe 100M Perturbation Atlas
Set type: drug perturbation
Association: gene-drug perturbation associations by differential expression of gene following drug perturbation
Measurement: gene expression by RNA-seq

Increased expression (100):
- UBC (ubiquitin C)
- FTH1 (ferritin heavy chain 1)
- AHNAK (AHNAK nucleoprotein)
- PTPRN2 (protein tyrosine phosphatase receptor type N2)
- EEF2 (eukaryotic translation elongation factor 2)
- RPS27A (ribosomal protein S27a)
- HSP90AB1 (heat shock protein 90 alpha family class B member 1)
- IFRD1 (interferon related developmental regulator 1)
- TMSB10 (thymosin beta 10)
- SEMA3B (semaphorin 3B)
- ZBTB20 (zinc finger and BTB domain containing 20)
- PCBP2 (poly(rC) binding protein 2)
- ZMYND8 (zinc finger MYND-type containing 8)
- JUN (Jun proto-oncogene, AP-1 transcription factor subunit)
- AGAP1 (ArfGAP with GTPase domain, ankyrin repeat and PH domain 1)
- HSPA9 (heat shock protein family A (Hsp70) member 9)
- KRT8 (keratin 8)
- EZR (ezrin)
- CTNNA1 (catenin alpha 1)
- EXOC4 (exocyst complex component 4)
- ETV6 (ETS variant transcription factor 6)
- FAT1 (FAT atypical cadherin 1)
- PCLO (piccolo presynaptic cytomatrix protein)
- CADPS (calcium dependent secretion activator)
- DNAJC5 (DnaJ heat shock protein family (Hsp40) member C5)
- PLSCR1 (phospholipid scramblase 1)
- BPTF (bromodomain PHD finger transcription factor)
- ATP1A4 (ATPase Na+/K+ transporting subunit alpha 4)
- SYNE2 (spectrin repeat containing nuclear envelope protein 2)
- PRELID2 (PRELI domain containing 2)
- ENO1 (enolase 1)
- RIGI (RNA sensor RIG-I)
- NRP1 (neuropilin 1)
- EIF4A2 (eukaryotic translation initiation factor 4A2)
- PDIA4 (protein disulfide isomerase family A member 4)
- SCD (stearoyl-CoA desaturase)
- OGA (O-GlcNAcase)
- PKM (pyruvate kinase M1/2)
- SPDYA (speedy/RINGO cell cycle regulator family member A)
- SP100 (SP100 nuclear body protein)
- CEP95 (centrosomal protein 95)
- EHBP1 (EH domain binding protein 1)
- FOS (Fos proto-oncogene, AP-1 transcription factor subunit)
- FLNA (filamin A)
- ITGB4 (integrin subunit beta 4)
- SLC2A1 (solute carrier family 2 member 1)
- SUPT5H (SPT5 homolog, DSIF elongation factor subunit)
- TIMP2 (TIMP metallopeptidase inhibitor 2)
- SNTB1 (syntrophin beta 1)
- PPP1R15A (protein phosphatase 1 regulatory subunit 15A)
- APLP2 (amyloid beta precursor like protein 2)
- MYO18A (myosin XVIIIA)
- EPB41L1 (erythrocyte membrane protein band 4.1 like 1)
- RNF213 (ring finger protein 213)
- RAD51B (RAD51 paralog B)
- ATXN1 (ataxin 1)
- MYL6 (myosin light chain 6)
- LOC112694756 (uncharaterized LOC112694756)
- POTEF (POTE ankyrin domain family member F)
- ACTN4 (actinin alpha 4)
- EIF4B (eukaryotic translation initiation factor 4B)
- TM9SF4 (transmembrane 9 superfamily member 4)
- TRAPPC9 (trafficking protein particle complex subunit 9)
- ANK3 (ankyrin 3)
- RNF43 (ring finger protein 43)
- HDAC4 (histone deacetylase 4)
- ITPR3 (inositol 1,4,5-trisphosphate receptor type 3)
- NEBL (nebulette)
- P4HB (prolyl 4-hydroxylase subunit beta)
- TXNIP (thioredoxin interacting protein)
- HSPA5 (heat shock protein family A (Hsp70) member 5)
- NCOR2 (nuclear receptor corepressor 2)
- AMOTL2 (angiomotin like 2)
- PTPRK (protein tyrosine phosphatase receptor type K)
- SMAD3 (SMAD family member 3)
- CTNND1 (catenin delta 1)
- TMTC2 (transmembrane O-mannosyltransferase targeting cadherins 2)
- UBASH3B (ubiquitin associated and SH3 domain containing B)
- OSBPL10 (oxysterol binding protein like 10)
- PARP9 (poly(ADP-ribose) polymerase family member 9)
- KIAA1217 (KIAA1217)
- PRKCE (protein kinase C epsilon)
- ANO1 (anoctamin 1)
- ZNF609 (zinc finger protein 609)
- HECTD1 (HECT domain E3 ubiquitin protein ligase 1)
- EIF2AK2 (eukaryotic translation initiation factor 2 alpha kinase 2)
- HSPA1B (heat shock protein family A (Hsp70) member 1B)
- TNRC18 (trinucleotide repeat containing 18)
- CANX (calnexin)
- HERC4 (HECT and RLD domain containing E3 ubiquitin protein ligase 4)
- MCL1 (MCL1 apoptosis regulator, BCL2 family member)
- ZYX (zyxin)
- NR6A1 (nuclear receptor subfamily 6 group A member 1)
- P4HA1 (prolyl 4-hydroxylase subunit alpha 1)
- SLC1A5 (solute carrier family 1 member 5)
- PARD3B (par-3 family cell polarity regulator beta)
- KIAA1191 (KIAA1191)
- ATXN7L1 (ataxin 7 like 1)
- KDM4C (lysine demethylase 4C)
- ZC3HAV1 (zinc finger CCCH-type containing, antiviral 1)

Decreased expression (100):
- DCBLD2 (discoidin, CUB and LCCL domain containing 2)
- GOLGA4 (golgin A4)
- RPS2 (ribosomal protein S2)
- RPS6 (ribosomal protein S6)
- RBM39 (RNA binding motif protein 39)
- FTL (ferritin light chain)
- EIF4G2 (eukaryotic translation initiation factor 4 gamma 2)
- MKI67 (marker of proliferation Ki-67)
- MACC1 (MET transcriptional regulator MACC1)
- HNRNPA2B1 (heterogeneous nuclear ribonucleoprotein A2/B1)
- RPS21 (ribosomal protein S21)
- RPL12 (ribosomal protein L12)
- KRT18 (keratin 18)
- CALM2 (calmodulin 2)
- WWC1 (WW and C2 domain containing 1)
- TRA2A (transformer 2 alpha homolog)
- RPL32 (ribosomal protein L32)
- PTMA (prothymosin alpha)
- SNX9 (sorting nexin 9)
- MATR3 (matrin 3)
- CCND1 (cyclin D1)
- TSC22D2 (TSC22 domain family member 2)
- RPS13 (ribosomal protein S13)
- FXR1 (FMR1 autosomal homolog 1)
- ARID4B (AT-rich interaction domain 4B)
- RPL19 (ribosomal protein L19)
- GAPDH (glyceraldehyde-3-phosphate dehydrogenase)
- KMT2E (lysine methyltransferase 2E (inactive))
- EIF1 (eukaryotic translation initiation factor 1)
- RYBP (RING1 and YY1 binding protein)
- EPS8 (EGFR pathway substrate 8, signaling adaptor)
- RPL35A (ribosomal protein L35a)
- UBQLN1 (ubiquilin 1)
- SPAG9 (sperm associated antigen 9)
- LUC7L3 (LUC7 like 3 pre-mRNA splicing factor)
- CKAP5 (cytoskeleton associated protein 5)
- STT3B (STT3 oligosaccharyltransferase complex catalytic subunit B)
- KRT19 (keratin 19)
- RAB1A (RAB1A, member RAS oncogene family)
- RPS19 (ribosomal protein S19)
- ITCH (itchy E3 ubiquitin protein ligase)
- OXR1 (oxidation resistance 1)
- MAPK8 (mitogen-activated protein kinase 8)
- NAMPT (nicotinamide phosphoribosyltransferase)
- DSPP (dentin sialophosphoprotein)
- RPL38 (ribosomal protein L38)
- YWHAZ (tyrosine 3-monooxygenase/tryptophan 5-monooxygenase activation protein zeta)
- CCNL1 (cyclin L1)
- PLAUR (plasminogen activator, urokinase receptor)
- ANKHD1 (ankyrin repeat and KH domain containing 1)
- SDK1 (sidekick cell adhesion molecule 1)
- PSMA7 (proteasome 20S subunit alpha 7)
- CTNNB1 (catenin beta 1)
- CAPRIN1 (cell cycle associated protein 1)
- SLC20A1 (solute carrier family 20 member 1)
- ABTB2 (ankyrin repeat and BTB domain containing 2)
- MYOF (myoferlin)
- ZNF292 (zinc finger protein 292)
- RPLP1 (ribosomal protein lateral stalk subunit P1)
- RPS25 (ribosomal protein S25)
- CENPF (centromere protein F)
- MNAT1 (MNAT1 component of CDK activating kinase)
- RPLP2 (ribosomal protein lateral stalk subunit P2)
- GOLT1B (golgi transport 1B)
- XRN2 (5'-3' exoribonuclease 2)
- SETD5 (SET domain containing 5)
- TMSB4X (thymosin beta 4 X-linked)
- EDN1 (endothelin 1)
- TCERG1 (transcription elongation regulator 1)
- U2SURP (U2 snRNP associated SURP domain containing)
- XPO1 (exportin 1)
- ANLN (anillin, actin binding protein)
- CBX3 (chromobox 3)
- KAT6A (lysine acetyltransferase 6A)
- DNAJC2 (DnaJ heat shock protein family (Hsp40) member C2)
- CST3 (cystatin C)
- CLTC (clathrin heavy chain)
- PPDPF (pancreatic progenitor cell differentiation and proliferation factor)
- AKAP12 (A-kinase anchoring protein 12)
- NIPBL (NIPBL cohesin loading factor)
- RPL37 (ribosomal protein L37)
- ANKRD12 (ankyrin repeat domain 12)
- FMR1 (fragile X messenger ribonucleoprotein 1)
- H3-3B (H3.3 histone B)
- TMEM123 (transmembrane protein 123)
- FRMD5 (FERM domain containing 5)
- CLINT1 (clathrin interactor 1)
- HNRNPK (heterogeneous nuclear ribonucleoprotein K)
- RNF149 (ring finger protein 149)
- RPLP0 (ribosomal protein lateral stalk subunit P0)
- SMC4 (structural maintenance of chromosomes 4)
- RPL17-C18orf32 (RPL17-C18orf32 readthrough)
- RPL11 (ribosomal protein L11)
- BTAF1 (B-TFIID TATA-box binding protein associated factor 1)
- SCAF11 (SR-related CTD associated factor 11)
- CELF1 (CUGBP Elav-like family member 1)
- ZNF706 (zinc finger protein 706)
- PDS5A (PDS5 cohesin associated factor A)
- SEPTIN2 (septin 2)
- PPP2R5E (protein phosphatase 2 regulatory subunit B'epsilon)

Gene list: Folic acid_SW1417
Folic acid perturbation in SW1417 cell line (Tahoe Therapeutics)
